Organism: Homo sapiens
Source: Harmonizome dataset LINCS L1000 CMAP Signatures of Differentially Expressed Genes for Small Molecules
Set type: small molecule perturbation
Association: gene-small molecule associations by differential expression of gene following small molecule perturbation
Measurement: gene expression by L1000 assay

Increased expression (53):
BPGM SH3YL1 CHI3L2 CBR3 ID2 AKR1C2 CSTA NAMPT RAB40B BLVRB ABCC3 C14orf132 REG1A CD14 GCLC CEACAM5 DACH1 IL7R SNCAIP OLFM4 PGGHG CNPY3 IGHD IGHM SORD
SEMA5A SIRT3 CAPG DSTN CKB HSPA2 DST NEBL PGD GLUL FCGBP CNOT4 TCAF1 SRD5A1 HMOX1 REG3A PLPP3 ACSL1 SCD LEFTY1 ACLY FOXG1 AUTS2 NAT1 1060P11.3
DHCR7 EPHB2 HMGCS2

Decreased expression (51):
- ABCC5 (ATP binding cassette subfamily C member 5)
- ADGRF5 (adhesion G protein-coupled receptor F5)
- AEBP1 (AE binding protein 1)
- AHR (aryl hydrocarbon receptor)
- ANXA1 (annexin A1)
- ARHGAP29 (Rho GTPase activating protein 29)
- BACE2 (beta-secretase 2)
- BTG3 (BTG anti-proliferation factor 3)
- CCN1 (cellular communication network factor 1)
- CCN2 (cellular communication network factor 2)
- CLEC11A (C-type lectin domain containing 11A)
- CLGN (calmegin)
- COL10A1 (collagen type X alpha 1 chain)
- COL11A1 (collagen type XI alpha 1 chain)
- CXCR4 (C-X-C motif chemokine receptor 4)
- CYTL1 (cytokine like 1)
- DUSP6 (dual specificity phosphatase 6)
- ERG (ETS transcription factor ERG)
- FGF13 (fibroblast growth factor 13)
- FST (follistatin)
- GOLGA8A (golgin A8 family member A)
- HDAC9 (histone deacetylase 9)
- HOXB2 (homeobox B2)
- IER3 (immediate early response 3)
- IFRD2 (interferon related developmental regulator 2)
- ITM2A (integral membrane protein 2A)
- KLK10 (kallikrein related peptidase 10)
- KRT23 (keratin 23)
- LAMP5 (lysosome associated membrane protein 5)
- LMCD1 (LIM and cysteine rich domains 1)
- MAPKAPK3 (MAPK activated protein kinase 3)
- MEF2C (myocyte enhancer factor 2C)
- MFAP5 (microfibril associated protein 5)
- MICAL2 (microtubule associated monooxygenase, calponin and LIM domain containing 2)
- NEAT1 (nuclear paraspeckle assembly transcript 1)
- NFIB (nuclear factor I B)
- NT5E (5'-nucleotidase ecto)
- PEG3 (paternally expressed 3)
- PHLDA1 (pleckstrin homology like domain family A member 1)
- PRSS21 (serine protease 21)
- S100P (S100 calcium binding protein P)
- SERPINE1 (serpin family E member 1)
- SERPINE2 (serpin family E member 2)
- SGCE (sarcoglycan epsilon)
- SPRY1 (sprouty RTK signaling antagonist 1)
- TFPI2 (tissue factor pathway inhibitor 2)
- TGFBR2 (transforming growth factor beta receptor 2)
- THBS1 (thrombospondin 1)
- THBS2 (thrombospondin 2)
- VIM (vimentin)
- ZBED2 (zinc finger BED-type containing 2)

Gene list: BRD-K23984367_sorafenib_HEPG2_24_h_3.33_um
